# JX-401

Organism: Homo sapiens
Source: Enrichr library LINCS L1000 Chem Pert Consensus Sigs
Set type: genes differentially expressed after treatment with a drug or compound
Resource: https://maayanlab.cloud/sigcom-lincs/#/Download

Up-regulated or higher (245):
METTL5, AHNAK2, CD36, MT2A, SPRY2, IFIH1, CAST, FGG, GIMAP4, PRPS2, UGT2B28, NT5E, POSTN, TCEAL1, TCIM, TIMM9, DPYD, ALB, HOXC10, LDLRAD4, ARHGEF6, CEP55, LANCL1, ANGPTL2, SDC1,
ADH5, GSTO1, DHTKD1, ZCCHC2, NREP, PLIN2, MT1E, CBR3, RPS4Y1, THYN1, THY1, HHEX, PAH, MAD2L1, WIPF1, SPATS2L, MYB, TCF7L1, GATM, HERC5, CXCL14, FBP1, F12, PRKAR2B, ZNF107,
IFI44, GREM1, RGS4, GABRP, IGFBP5, CRYBG1, ZNF22, KLHL2, CTSO, IKZF1, PDP1, BHMT, IFI6, LSM6, SERPINB6, IARS2, RRS1, HPRT1, NAV2, ATP6V0E2, STX1A, BEX4, HMGA1, SFRP1, GPX1,
FGA, GGH, DIO1, SRPX, SUN1, GBE1, ANXA1, LY75, SMC3, MT1X, TFR2, ELK3, ASPH, F2R, RBM3, CDC42EP3, MAN1C1, RHOBTB1, KCNJ16, NUP93, OGFOD3, PTPRN2, LBH, LGALS3BP, FGL2,
ERLIN2, TRIM8, MT1F, TRIM22, PLAT, TMEM185B, FAP, SLC25A12, TRIP6, MT1HL1, GIMAP6, IMPDH2, ADD3, SP100, IFIT1, S100A2, ANP32E, NQO1, CEP170, ADGRL4, PDLIM4, KRT5, HAUS4, ACP6, BARD1,
CXCL12, ZBTB18, GNG11, CTSC, DKK3, TMX4, UBE2C, SPARC, SALL1, IMPA2, IFI16, NR2F1, LSM2, EAPP, PLS3, CRYL1, LRIG1, PADI2, ECI2, LILRA2, NID1, HLF, APOM, PLAAT4, APOBEC3B,
CYP4A11, ANPEP, SMARCA2, SLC47A1, SLC2A4RG, MAPKAPK3, ALCAM, BRCA1, ADH1B, MDK, TATDN2, CCDC85B, MX1, STEAP3, TXNDC9, FABP5, RECK, CCN2, FGF1, GGCT, PHLDA1, LGALS1, NDRG2, AQP9, ALDOB,
NAAA, PHYH, SUCLG2, ASPN, TFPI2, FABP4, SORBS2, PDE4A, SPOCK1, ECM1, KIF14, KHK, MT1G, LTF, DCTD, APOH, TYRP1, LSM5, ITGA4, BDH2, SLC25A15, NOX4, OXTR, CDC20, NETO2,
MCM5, CYP27A1, IFI44L, SLC43A1, ZEB1, TMEM123, KDM5D, DDX60, TGFBI, GMPR2, ACAT1, TMEM131L, LY96, FMO2, ARHGEF40, IL17RB, CD52, PCCB, TMEM14A, RPA3, TNC, EFEMP1, PEPD, TOR1AIP1, POLE2,
PCOLCE2, ELOVL2, MT1H, NUDT1, AZGP1, CAPG, UGP2, HAL, PER2, PLCL1, LMO2, TSPYL5, ASB13, LRRC17, HAT1, OXA1L, RFC5, SCPEP1, DCXR, CD302

Down-regulated or lower (242):
DNAJC1, GRB2, ST18, PAPSS2, TALDO1, SLC1A3, SNAP91, ATP6V1D, TENT4A, PENK, AMIGO2, BASP1, TCTN2, C3AR1, ATP9A, MSMO1, IL32, TRIM36, ANKRD10, CSTA, JUNB, TRIM16, NUPR1, CXCL3, PAWR,
GADD45A, GPRC5B, SOD2, CEMIP, TSPAN13, SEC61B, P3H2, LCN2, PTGDS, ADAMTS1, CD34, NUDT11, CSF1R, BTG1, ID2, PGBD5, COL11A1, SLC24A3, ADIRF, SMAD6, HAVCR1, KIF5C, PELI1, EIF4G1, AOPEP,
SCEL, KLK7, EPYC, FABP6, CFTR, GJA1, GATA6, E2F2, VPS28, SNCAIP, S100A8, HOXC6, SLC38A1, KRT19, U2AF1, NFKBIA, COL4A2, AP1S1, MYO6, VNN1, TNNT1, TNFRSF17, APOL1, ETNK1, TRH,
WT1, LGR4, BIK, TNNC1, BTG2, PAEP, AP1M2, EGFL6, FEZ1, CST6, HOXB13, KRT81, VAMP8, EZR, NXN, APOA1, ARL14, MAMLD1, TARP, AKAP8L, SRC, BHLHE41, MAGED2, CLIC5, OLFM4,
MCL1, SI, CXCL13, SPINK1, CLEC5A, DSTN, GCNT3, CNTNAP2, HMGCS1, DOCK9, SELENOP, SLC7A5, PMEPA1, NNMT, ALOX5, ADAM28, ANOS1, DOCK4, SERINC5, OSBPL10, PRSS21, UBA1, STAR, ODC1, PKP2,
VEGFA, EGR1, GBP2, BCL2L1, S100P, UGCG, PLOD2, PPP3CA, UPK3B, HSPA6, AKR1B10, ME1, HLA-DMA, PIM2, RAD23B, CCL20, CD79B, PPP1R15A, SLC1A1, POU2AF1, ATF3, TFF1, MYRF, PRDX2, NSG1,
RELB, CCNB1, PLA2G2A, HERPUD1, ZW10, DNAJC12, TRAM1, C1QB, HSPB8, ZC3H12A, GLO1, SLC39A8, LRP10, RHOB, TPD52L1, MPPED2, COMP, NRIP1, NCK2, BPGM, NPIPB3, KLK6, C1QA, POU4F1, SERF2,
SUSD4, COMMD3, ABCG2, ZNF395, SCD, ASNS, INSIG1, REEP1, KLK10, SLC2A5, DAPK1, SLPI, MAP7, MAPKAPK2, WWC1, COXFA4L2, CKB, DDIT4, TMOD1, RAB9A, CDH17, CAV2, GAB2, QPCT, DSC2,
ADRB2, GAS6, MATN2, CXCL5, TFRC, HMOX1, TENT5C, CXCL8, DNAJA3, ABHD4, CHST15, VSIG4, OPHN1, KIAA0232, AIM2, NLRP2, SLC12A2, BAALC, CADM1, TUFT1, SC5D, MKNK1, SCNN1A, VCAM1, HSPA8,
NRCAM, TSC22D1, EEF1A2, MAF, INSM1, SPON1, FUT8, WDR26, CLIC4, CD177, ASS1, NLGN4X, PI3, TPD52, DDX39A, GFPT2, NR0B1
